Gene list: CPC006 A549 6H-BRD-K59962020-10.0
Species: Homo sapiens
Database: Enrichr library LINCS L1000 Chem Pert
Set type: genes differentially expressed after treatment with a drug or compound
Resource: https://clue.io/

Up-regulated or higher (95):
ABAT ACKR4 ACSBG1 ACTG1 ADAP2 ADCY2 ADH5 AGK AMDHD2 ANP32A AQP1 ARHGAP28 ARMC1 ASAP3 ASMT ASRGL1 ATP11A ATP1A1 ATP2B1 ATP2C1 BCLAF1 C11orf71 C2CD5 CA14 CA4
CACNG5 CARMIL1 CBLL1 CCDC25 CCDC59 CCL25 CCNC CCR1 CCR9 CD33 CDH3 CDK10 CEP57 CEP85 CLDN7 COL8A2 COPS8 CYP51A1 DKK3 DR1 ECEL1 EDA EPOR FAIM FAM149B1
FBXL12 FGF5 GABRB3 GLP2R GNG5 GPD2 GREM2 GUCY1B1 HACD3 HADH HDAC6 HEMK1 HNF4G IFNGR1 IL6ST IRS4 ITGA8 ITGB4 JPT2 JUN LMO4 MAIP1 MNAT1 MVB12B NOS3
NPAS2 NPHP4 NRSN2 NRTN OGFRL1 PAX4 PHKB PRCP PRKAG2 SLC5A6 SMNDC1 SNCA TAF6 TCERG1 TRIM13 UBE2C UBQLN2 UTP14A ZNF148 ZWINT

Down-regulated or lower (36):
APPBP2 INTS9 DCAF8 MBD3 UBR5 ADRA1A NGRN FXYD7 ITGA2B EED PRR5 ACAA1 PPWD1 ATXN7L1 ATP5MJ ARHGEF6 KLHL21 DEGS1 ARMH3 SESN1 PRDM14 AGGF1 EGFR SNHG20 ARAP3
HROB CDC6 DUSP7 GYG2 GAS7 CBX8 LOC100508797 NRAS DCTN5 STAT3 IL16
